Organism: Homo sapiens
Source: Harmonizome dataset LINCS L1000 CMAP Signatures of Differentially Expressed Genes for Small Molecules
Set type: small molecule perturbation
Association: gene-small molecule associations by differential expression of gene following small molecule perturbation
Measurement: gene expression by L1000 assay

Increased expression (81):
- EPAS1 (endothelial PAS domain protein 1)
- IER5 (immediate early response 5)
- RHOB (ras homolog family member B)
- MARCHF6 (membrane associated ring-CH-type finger 6)
- ATF3 (activating transcription factor 3)
- DDIT4 (DNA damage inducible transcript 4)
- KLF2 (KLF transcription factor 2)
- AREG (amphiregulin)
- ZFAND5 (zinc finger AN1-type containing 5)
- PSAT1 (phosphoserine aminotransferase 1)
- GARS1 (glycyl-tRNA synthetase 1)
- HMOX1 (heme oxygenase 1)
- DUSP1 (dual specificity phosphatase 1)
- ANKRD10 (ankyrin repeat domain 10)
- CHST15 (carbohydrate sulfotransferase 15)
- MSMO1 (methylsterol monooxygenase 1)
- DUSP5 (dual specificity phosphatase 5)
- ARHGEF2 (Rho/Rac guanine nucleotide exchange factor 2)
- GADD45A (growth arrest and DNA damage inducible alpha)
- GPNMB (glycoprotein nmb)
- EGR1 (early growth response 1)
- N4BP2L2 (NEDD4 binding protein 2 like 2)
- FOSL1 (FOS like 1, AP-1 transcription factor subunit)
- JUNB (JunB proto-oncogene, AP-1 transcription factor subunit)
- ASS1 (argininosuccinate synthase 1)
- SLC38A1 (solute carrier family 38 member 1)
- RGCC (regulator of cell cycle)
- TXNRD1 (thioredoxin reductase 1)
- HSPA6 (heat shock protein family A (Hsp70) member 6)
- RND3 (Rho family GTPase 3)
- TGFA (transforming growth factor alpha)
- TRIB3 (tribbles pseudokinase 3)
- CCN1 (cellular communication network factor 1)
- IFRD1 (interferon related developmental regulator 1)
- ZKSCAN1 (zinc finger with KRAB and SCAN domains 1)
- KLF4 (KLF transcription factor 4)
- ZFP36 (ZFP36 zinc finger CCCH-type)
- WIPI1 (WD repeat domain, phosphoinositide interacting 1)
- CAPN2 (calpain 2)
- PHGDH (phosphoglycerate dehydrogenase)
- 1060P11.3
- FOXO3 (forkhead box O3)
- COPA (coat protein complex I subunit alpha)
- TFPI2 (tissue factor pathway inhibitor 2)
- VEGFA (vascular endothelial growth factor A)
- IER3 (immediate early response 3)
- NR4A1 (nuclear receptor subfamily 4 group A member 1)
- FN1 (fibronectin 1)
- ADM (adrenomedullin)
- GATAD1 (GATA zinc finger domain containing 1)
- HBEGF (heparin binding EGF like growth factor)
- HMGCS1 (3-hydroxy-3-methylglutaryl-CoA synthase 1)
- CBS (cystathionine beta-synthase)
- TRIB1 (tribbles pseudokinase 1)
- PPP1R15A (protein phosphatase 1 regulatory subunit 15A)
- EIF1 (eukaryotic translation initiation factor 1)
- ASNS (asparagine synthetase (glutamine-hydrolyzing))
- PHLDA2 (pleckstrin homology like domain family A member 2)
- TNIP1 (TNFAIP3 interacting protein 1)
- SHMT2 (serine hydroxymethyltransferase 2)
- PDZK1IP1 (PDZK1 interacting protein 1)
- MAP2K5 (mitogen-activated protein kinase kinase 5)
- SLC7A11 (solute carrier family 7 member 11)
- MCL1 (MCL1 apoptosis regulator, BCL2 family member)
- WAC (WW domain containing adaptor with coiled-coil)
- WSB1 (WD repeat and SOCS box containing 1)
- DDIT3 (DNA damage inducible transcript 3)
- BTG1 (BTG anti-proliferation factor 1)
- MAFF (MAF bZIP transcription factor F)
- NIBAN1 (niban apoptosis regulator 1)
- ATF4 (activating transcription factor 4)
- NT5E (5'-nucleotidase ecto)
- PDE4C (phosphodiesterase 4C)
- KLF6 (KLF transcription factor 6)
- GFPT1 (glutamine--fructose-6-phosphate transaminase 1)
- LDLR (low density lipoprotein receptor)
- CDKN1A (cyclin dependent kinase inhibitor 1A)
- ICAM1 (intercellular adhesion molecule 1)
- CXCL8 (C-X-C motif chemokine ligand 8)
- NFKBIA (NFKB inhibitor alpha)
- DUSP6 (dual specificity phosphatase 6)

Decreased expression (48):
SELENOW, TSPYL5, CDK1, EMP2, TMEM109, GINS2, CENPA, CRYZ, VRK1, TMEM14A, HAT1, MYCBP, CCNF, ANP32E, LMNB1, GINS1, CCNA2, CDC20, LIG1, BIRC5, TMEM70, LAPTM4B, SUV39H1, LSM3, AGR2,
COMMD8, PCLAF, DLGAP5, MAD2L1, POLA2, POLR2L, PGAM1, H2AX, PCNA, SNRNP25, PTTG1, ZWINT, ASRGL1, RPA3, PLK1, RBP1, B3GNT1, BAG3, ABCD3, CDKN3, CDC42, FEN1, PTDSS1

Gene list: BRD-A08003242_RHODOMYRTOXIN B_MCF7_24.0_h_10.0_um
